Simotinib_HS-578T
Homo sapiens, Harmonizome dataset Tahoe Therapeutics Tahoe 100M Perturbation Atlas

Simotinib perturbation in HS-578T cell line (Tahoe Therapeutics)

Set type: drug perturbation
Association: gene-drug perturbation associations by differential expression of gene following drug perturbation
Measurement: gene expression by RNA-seq

Increased expression (100):
PLOD2, TRIO, COL6A3, FNDC3B, GAPDH, GBE1, CD44, FN1, FBN1, LDHA, EXT1, PSD3, PRELID2, ZBTB20, TIMP3, UBR5, TFPI, ITGA2, PDE10A, IGFBP3, DST, RBMS3, ENO1, PABPC1, CDH13,
KLF7, VCAN, HSP90AA1, ERRFI1, LPP, ITPR2, IL6ST, STAT1, LTBP1, MARCKS, NAV1, EGFR, SLC4A7, IMMP2L, KCNMA1, SMYD3, SDC2, PGK1, DCBLD2, MAP1B, FER, TGFBI, TOP2A, MBNL1, SEMA5A,
RUNX1, SPTBN1, PKM, POSTN, ASPH, ROBO1, ALCAM, CPQ, HNRNPA2B1, HAS2, CD109, DPYSL3, DPYD, SBF2, RAD51B, PDLIM5, ATXN1, PPFIBP1, SEC24A, NAV2, CNTN5, ATP13A3, B2M, MICAL2, FBXL7,
COL5A1, DLG1, WWTR1, VCL, MYH9, TENM3, ASAP1, MAGI2, EDIL3, PARP14, HSP90AB1, YEATS2, CENPF, ANKRD12, F3, SMC4, IGF2BP2, RICTOR, SMAD3, MYOF, MYO1E, LMAN1, HSP90B1, VPS13B, TPI1

Decreased expression (100):
HSPA5, NDRG1, FTH1, PTMA, TMSB10, CALR, NAMPT, TMEM158, RPL35A, ANKRD11, RPL28, TPT1, LIMS1, COL1A1, ICAM1, YBX1, TFG, SLC39A14, SOD2, IER3, EEF1D, IL6, ZFAND3, PLEC, COL3A1,
P4HB, WSB1, RPS12, RPL34, CXCL3, RAP1B, RABGEF1, STC1, RLF, VEGFA, RPS3, RPS2, RPL5, EEF2, CSDE1, RRBP1, RPL13A, PPP6R3, RHEB, FTL, ZC3HAV1, GPBP1L1, TAPBP, RAB7A, SRGN,
SAFB2, CCNY, GNAI2, ATF4, RSRC2, COPB2, RPS25, LAMA5, CYB5R3, USP3, SQLE, FOSL1, QKI, EIF3H, PPP2R2A, HYCC1, FBXO42, RNF168, CBFB, AP3D1, RHOA, EIF4EBP1, PFKFB4, LAMB3, SCD,
RPS24, TRPS1, HYOU1, PFN1, TM4SF1, MAP4, PPFIA1, CLASRP, SEC61G, STRN3, HMGA2, ARHGAP35, SDC4, SAFB, CLMP, SERPINE2, RPL26, KAZN, BMERB1, UBE2D3, SELENOF, TENT4A, COG5, STAU1, CFB
